# Ropivacaine (hydrochloride monohydrate)_H4

Organism: Homo sapiens
Source: Harmonizome dataset Tahoe Therapeutics Tahoe 100M Perturbation Atlas
Set type: drug perturbation
Association: gene-drug perturbation associations by differential expression of gene following drug perturbation
Measurement: gene expression by RNA-seq

Ropivacaine (hydrochloride monohydrate) perturbation in H4 cell line (Tahoe Therapeutics)

Increased expression (100):
- GBE1 (1,4-alpha-glucan branching enzyme 1)
- AHNAK (AHNAK nucleoprotein)
- HSPA5 (heat shock protein family A (Hsp70) member 5)
- PLOD2 (procollagen-lysine,2-oxoglutarate 5-dioxygenase 2)
- STC1 (stanniocalcin 1)
- INTS6 (integrator complex subunit 6)
- PRELID2 (PRELI domain containing 2)
- ASPH (aspartate beta-hydroxylase)
- ZSWIM6 (zinc finger SWIM-type containing 6)
- ZCCHC7 (zinc finger CCHC-type containing 7)
- DOCK5 (dedicator of cytokinesis 5)
- PDIA4 (protein disulfide isomerase family A member 4)
- P4HB (prolyl 4-hydroxylase subunit beta)
- VCL (vinculin)
- ATXN1 (ataxin 1)
- EEF2 (eukaryotic translation elongation factor 2)
- CEMIP (cell migration inducing hyaluronidase 1)
- PHF3 (PHD finger protein 3)
- FNIP1 (folliculin interacting protein 1)
- ACTN1 (actinin alpha 1)
- HSP90AB1 (heat shock protein 90 alpha family class B member 1)
- HIVEP2 (HIVEP zinc finger 2)
- UMAD1 (UBAP1-MVB12-associated (UMA) domain containing 1)
- COL5A1 (collagen type V alpha 1 chain)
- MCL1 (MCL1 apoptosis regulator, BCL2 family member)
- UBC (ubiquitin C)
- FNDC3B (fibronectin type III domain containing 3B)
- HELZ (helicase with zinc finger)
- BACE2 (beta-secretase 2)
- PPP1R15A (protein phosphatase 1 regulatory subunit 15A)
- BNIP3L (BCL2 interacting protein 3 like)
- VMP1 (vacuole membrane protein 1)
- SDK1 (sidekick cell adhesion molecule 1)
- ZNF638 (zinc finger protein 638)
- GPATCH2L (G-patch domain containing 2 like)
- TTC3 (tetratricopeptide repeat domain 3)
- ELL2 (elongation factor for RNA polymerase II 2)
- GLS2 (glutaminase 2)
- MGAT5 (alpha-1,6-mannosylglycoprotein 6-beta-N-acetylglucosaminyltransferase)
- HYCC1 (hyccin PI4KA lipid kinase complex subunit 1)
- GFPT1 (glutamine--fructose-6-phosphate transaminase 1)
- SMG1 (SMG1 nonsense mediated mRNA decay associated PI3K related kinase)
- CLIC4 (CLIC family member 4)
- ANO6 (anoctamin 6)
- CTNNA1 (catenin alpha 1)
- OGA (O-GlcNAcase)
- FAM13A (family with sequence similarity 13 member A)
- CORO1C (coronin 1C)
- PHLDA1 (pleckstrin homology like domain family A member 1)
- PICALM (phosphatidylinositol binding clathrin assembly protein)
- PDLIM5 (PDZ and LIM domain 5)
- BBS9 (Bardet-Biedl syndrome 9)
- GLIS3 (GLIS family zinc finger 3)
- RAPGEF6 (Rap guanine nucleotide exchange factor 6)
- KCTD16 (potassium channel tetramerization domain containing 16)
- VPS13B (vacuolar protein sorting 13 homolog B)
- DGKD (diacylglycerol kinase delta)
- NFAT5 (nuclear factor of activated T cells 5)
- FLNA (filamin A)
- MYSM1 (Myb like, SWIRM and MPN domains 1)
- HERPUD1 (homocysteine inducible ER protein with ubiquitin like domain 1)
- COL4A1 (collagen type IV alpha 1 chain)
- MYH9 (myosin heavy chain 9)
- HMGA2 (high mobility group AT-hook 2)
- PTPRM (protein tyrosine phosphatase receptor type M)
- ANK2 (ankyrin 2)
- SLC6A6 (solute carrier family 6 member 6)
- PHC3 (polyhomeotic homolog 3)
- RUNX1 (RUNX family transcription factor 1)
- CALR (calreticulin)
- ZNF841 (zinc finger protein 841)
- EIF4G1 (eukaryotic translation initiation factor 4 gamma 1)
- COG5 (component of oligomeric golgi complex 5)
- PMM2 (phosphomannomutase 2)
- ABL1 (ABL proto-oncogene 1, non-receptor tyrosine kinase)
- AGAP1 (ArfGAP with GTPase domain, ankyrin repeat and PH domain 1)
- SUN1 (Sad1 and UNC84 domain containing 1)
- HUWE1 (HECT, UBA and WWE domain containing E3 ubiquitin protein ligase 1)
- DLG1 (discs large MAGUK scaffold protein 1)
- EHBP1L1 (EH domain binding protein 1 like 1)
- APLP2 (amyloid beta precursor like protein 2)
- RALY (RALY heterogeneous nuclear ribonucleoprotein)
- CDK13 (cyclin dependent kinase 13)
- ZNF292 (zinc finger protein 292)
- DENND1A (DENN domain containing 1A)
- ERI3 (ERI1 exoribonuclease family member 3)
- DIAPH2 (diaphanous related formin 2)
- MYO1B (myosin IB)
- PCF11 (PCF11 cleavage and polyadenylation factor subunit)
- SUCO (SUN domain containing ossification factor)
- KDM4B (lysine demethylase 4B)
- LRCH1 (leucine rich repeats and calponin homology domain containing 1)
- LRBA (LPS responsive beige-like anchor protein)
- EGFR (epidermal growth factor receptor)
- ATP13A3 (ATPase 13A3)
- PLAGL1 (PLAG1 like zinc finger 1)
- UAP1 (UDP-N-acetylglucosamine pyrophosphorylase 1)
- GPR107 (G protein-coupled receptor 107)
- N4BP2L2 (NEDD4 binding protein 2 like 2)
- GFPT2 (glutamine--fructose-6-phosphate transaminase 2)

Decreased expression (100):
- TMSB10 (thymosin beta 10)
- FN1 (fibronectin 1)
- FTL (ferritin light chain)
- GAPDH (glyceraldehyde-3-phosphate dehydrogenase)
- VIM (vimentin)
- MT2A (metallothionein 2A)
- HLA-B (major histocompatibility complex, class I, B)
- ZC3HAV1 (zinc finger CCCH-type containing, antiviral 1)
- PTMA (prothymosin alpha)
- TGFBI (transforming growth factor beta induced)
- B2M (beta-2-microglobulin)
- TPM4 (tropomyosin 4)
- RPS6 (ribosomal protein S6)
- MKI67 (marker of proliferation Ki-67)
- PRSS23 (serine protease 23)
- MAP1B (microtubule associated protein 1B)
- IFIT3 (interferon induced protein with tetratricopeptide repeats 3)
- TPT1 (tumor protein, translationally-controlled 1)
- SEMA3A (semaphorin 3A)
- RPL35A (ribosomal protein L35a)
- TOP2A (DNA topoisomerase II alpha)
- IGF2 (insulin like growth factor 2)
- HSP90B1 (heat shock protein 90 beta family member 1)
- RPLP2 (ribosomal protein lateral stalk subunit P2)
- CYP1B1 (cytochrome P450 family 1 subfamily B member 1)
- TPI1 (triosephosphate isomerase 1)
- RPS13 (ribosomal protein S13)
- SLC7A11 (solute carrier family 7 member 11)
- GNAS (GNAS complex locus)
- EIF1 (eukaryotic translation initiation factor 1)
- CENPF (centromere protein F)
- SEMA5A (semaphorin 5A)
- RPS8 (ribosomal protein S8)
- NUCKS1 (nuclear casein kinase and cyclin dependent kinase substrate 1)
- SMC4 (structural maintenance of chromosomes 4)
- TIMP1 (TIMP metallopeptidase inhibitor 1)
- HLA-A (major histocompatibility complex, class I, A)
- RPLP1 (ribosomal protein lateral stalk subunit P1)
- NAV3 (neuron navigator 3)
- CALM2 (calmodulin 2)
- KPNB1 (karyopherin subunit beta 1)
- LRRFIP1 (LRR binding FLII interacting protein 1)
- PGK1 (phosphoglycerate kinase 1)
- S100A10 (S100 calcium binding protein A10)
- HIPK2 (homeodomain interacting protein kinase 2)
- HS6ST3 (heparan sulfate 6-O-sulfotransferase 3)
- ANXA2 (annexin A2)
- RPL34 (ribosomal protein L34)
- LMNA (lamin A/C)
- RPL19 (ribosomal protein L19)
- H3-3B (H3.3 histone B)
- VDAC1 (voltage dependent anion channel 1)
- IFIT2 (interferon induced protein with tetratricopeptide repeats 2)
- RPS19 (ribosomal protein S19)
- ACTG1 (actin gamma 1)
- CD63 (CD63 molecule)
- S100A9 (S100 calcium binding protein A9)
- CHCHD2 (coiled-coil-helix-coiled-coil-helix domain containing 2)
- S100A6 (S100 calcium binding protein A6)
- TIMP3 (TIMP metallopeptidase inhibitor 3)
- CLMP (CXADR like cell adhesion molecule)
- GARS1 (glycyl-tRNA synthetase 1)
- RPL32 (ribosomal protein L32)
- RPLP0 (ribosomal protein lateral stalk subunit P0)
- RPL36 (ribosomal protein L36)
- SH3KBP1 (SH3 domain containing kinase binding protein 1)
- UBE2K (ubiquitin conjugating enzyme E2 K)
- SEPTIN7 (septin 7)
- TUBA1B (tubulin alpha 1b)
- RPL11 (ribosomal protein L11)
- TXNRD1 (thioredoxin reductase 1)
- NLGN1 (neuroligin 1)
- IQCJ-SCHIP1 (IQCJ-SCHIP1 readthrough)
- ARL6IP1 (ARL6 interacting reticulophagy regulator 1)
- RPL31 (ribosomal protein L31)
- TUBB (tubulin beta class I)
- PXDN (peroxidasin)
- PTPRK (protein tyrosine phosphatase receptor type K)
- RPS16 (ribosomal protein S16)
- RPL37A (ribosomal protein L37a)
- PMAIP1 (phorbol-12-myristate-13-acetate-induced protein 1)
- HSP90AA1 (heat shock protein 90 alpha family class A member 1)
- IGFBP5 (insulin like growth factor binding protein 5)
- TAX1BP1 (Tax1 binding protein 1)
- LMAN1 (lectin, mannose binding 1)
- POTEF (POTE ankyrin domain family member F)
- GNB1 (G protein subunit beta 1)
- RPS21 (ribosomal protein S21)
- CD99 (CD99 molecule (Xg blood group))
- RPS3 (ribosomal protein S3)
- RACK1 (receptor for activated C kinase 1)
- SPARC (secreted protein acidic and cysteine rich)
- YWHAE (tyrosine 3-monooxygenase/tryptophan 5-monooxygenase activation protein epsilon)
- RPS14 (ribosomal protein S14)
- PKM (pyruvate kinase M1/2)
- TENM3 (teneurin transmembrane protein 3)
- HLA-C (major histocompatibility complex, class I, C)
- RPS25 (ribosomal protein S25)
- RPS11 (ribosomal protein S11)
- SH3BGRL3 (SH3 domain binding glutamate rich protein like 3)
